# AE-87-GP03_0.01uM

Organism: Homo sapiens
Source: Harmonizome dataset NIBR DRUG-seq U2OS MoA Box Gene Expression Profiles
Set type: drug perturbation
Association: gene-drug perturbation associations by differential expression of gene following drug perturbation
Measurement: gene expression by RNA-seq

Dose=0.01uM, 4-(benzyloxymethyl)-2-(2-chlorophenyl)-5-(pyrazin-2-ylmethyl)-1H-pyrazolo[4,3-c]pyridine-3,6(2H,5H)-dione, NADPH Oxidase Inhibitors targeting NOX1, NOX4 (Novartis, 49836406)

Increased expression (7):
FAU, RPL41, VAPA, TGM5, MRPL52, RPL18A, TNF

Decreased expression (5):
- CHRAC1 (chromatin accessibility complex subunit 1)
- TAF9 (TATA-box binding protein associated factor 9)
- G6PC3 (glucose-6-phosphatase catalytic subunit 3)
- ZNF706 (zinc finger protein 706)
- ITGA3 (integrin subunit alpha 3)

Link: https://pubchem.ncbi.nlm.nih.gov/compound/49836406
